Organism: Homo sapiens
Source: Enrichr library LINCS L1000 Chem Pert
Set type: genes differentially expressed after treatment with a drug or compound
Resource: https://clue.io/

Up-regulated or higher (48):
- ATXN2L (ataxin 2 like)
- KIAA0894
- LDHC (lactate dehydrogenase C)
- IGF2BP2 (insulin like growth factor 2 mRNA binding protein 2)
- PPP2R5D (protein phosphatase 2 regulatory subunit B'delta)
- H4C4 (H4 clustered histone 4)
- SPICE1 (spindle and centriole associated protein 1)
- JPT2 (Jupiter microtubule associated homolog 2)
- MNAT1 (MNAT1 component of CDK activating kinase)
- C10orf95 (chromosome 10 open reading frame 95)
- FBXO11 (F-box protein 11)
- ATP6V1D (ATPase H+ transporting V1 subunit D)
- ISOC1 (isochorismatase domain containing 1)
- EHD1 (EH domain containing 1)
- CSNK2A1 (casein kinase 2 alpha 1)
- BAZ2A (bromodomain adjacent to zinc finger domain 2A)
- ANK2 (ankyrin 2)
- ADCK2 (aarF domain containing kinase 2)
- APOOL (apolipoprotein O like)
- PPFIBP2 (PPFIB scaffold protein 2)
- GRIN1 (glutamate ionotropic receptor NMDA type subunit 1)
- APEH (acylaminoacyl-peptide hydrolase)
- HRH3 (histamine receptor H3)
- CD4 (CD4 molecule)
- DOCK9 (dedicator of cytokinesis 9)
- ALDH3A2 (aldehyde dehydrogenase 3 family member A2)
- CALY (calcyon neuron specific vesicular protein)
- SIGLEC8 (sialic acid binding Ig like lectin 8)
- HMGA2 (high mobility group AT-hook 2)
- GYS1 (glycogen synthase 1)
- TPI1 (triosephosphate isomerase 1)
- FMO2 (flavin containing dimethylaniline monoxygenase 2)
- ATN1 (atrophin 1)
- CD320 (CD320 molecule)
- CYB561 (cytochrome b561)
- ETF1 (eukaryotic translation termination factor 1)
- GYG2 (glycogenin 2)
- RASGRP2 (RAS guanyl releasing protein 2)
- ANGPT2 (angiopoietin 2)
- VIPAS39 (VPS33B interacting protein, apical-basolateral polarity regulator, spe-39 homolog)
- CDC45 (cell division cycle 45)
- DYRK3 (dual specificity tyrosine phosphorylation regulated kinase 3)
- IL17RC (interleukin 17 receptor C)
- C1orf54 (chromosome 1 open reading frame 54)
- CDK10 (cyclin dependent kinase 10)
- FOXM1 (forkhead box M1)
- NPRL2 (NPR2 like, GATOR1 complex subunit)
- ATP2A3 (ATPase sarcoplasmic/endoplasmic reticulum Ca2+ transporting 3)

Down-regulated or lower (30):
- ACO2 (aconitase 2)
- AIMP2 (aminoacyl tRNA synthetase complex interacting multifunctional protein 2)
- ATG3 (autophagy related 3)
- ATP6V0E1 (ATPase H+ transporting V0 subunit e1)
- C1QA (complement C1q A chain)
- C2CD2L (C2CD2 like)
- C6orf62 (chromosome 6 open reading frame 62)
- CACNG4 (calcium voltage-gated channel auxiliary subunit gamma 4)
- CACNG5 (calcium voltage-gated channel auxiliary subunit gamma 5)
- CEND1 (cell cycle exit and neuronal differentiation 1)
- CGRRF1 (cell growth regulator with ring finger domain 1)
- CHP2 (calcineurin like EF-hand protein 2)
- DOCK6 (dedicator of cytokinesis 6)
- DPYD (dihydropyrimidine dehydrogenase)
- EIF2B3 (eukaryotic translation initiation factor 2B subunit gamma)
- ELOVL2 (ELOVL fatty acid elongase 2)
- EPS8L2 (EPS8 signaling adaptor L2)
- FEZ2 (fasciculation and elongation protein zeta 2)
- FZD7 (frizzled class receptor 7)
- GTF2E2 (general transcription factor IIE subunit 2)
- HUWE1 (HECT, UBA and WWE domain containing E3 ubiquitin protein ligase 1)
- ICOS (inducible T cell costimulator)
- IDH2 (isocitrate dehydrogenase (NADP(+)) 2)
- ITCH (itchy E3 ubiquitin protein ligase)
- LMF2 (lipase maturation factor 2)
- SH3BP5 (SH3 domain binding protein 5)
- STUM (stum, mechanosensory transduction mediator homolog)
- TBC1D1 (TBC1 domain family member 1)
- WASHC3 (WASH complex subunit 3)
- ZNF821 (zinc finger protein 821)

Gene list: CPC007 HA1E 24H-ncgc00183218-01-10.0
